# ZNF503

Organism: Homo sapiens
Source: CM4AI KOLF21J CRISPRi Gene Perturbation Atlas, Harmonizome

Up-regulated genes (237):
ABCC12, ACBD4, ADRB2, ALPK2, AMER3, ANGPTL3, ANXA13, APOBEC4, ARHGAP20, ARID1A, ARSF, ARSI, ATP5F1A, AVPR1B, BATF, BFSP2, BMP2, BRWD1, C10orf143, C19orf25, C19orf67, C1QL4, C22orf31, C3orf80, CALCOCO1,
CALHM3, CAPS, CAPSL, CATIP, CATSPERZ, CCDC187, CCDC87, CDC20B, CDH19, CDH5, CDKN1B, CEACAM5, CFAP77, CHI3L2, CHST6, CIROZ, CLEC18C, CLEC1A, CMTM2, CRELD2, CSF2RB, DARS2, DMRTB1, DNAH1, DNAH12,
DOK7, DUSP23, EEF1AKMT3, EGR1, EGR2, EPCIP, EPPK1, ERVW-1, EXOC1L, FABP4, FAM120AOS, FAM216B, FARSA, FBN3, FETUB, FGF7, FOXG1, FUT6, GABRG1, GALNTL5, GAPDHS, GATA6, GBP3, GCM2, GCNT3,
GDA, GDNF, GJB1, GJD2, GLT1D1, GM2A, GOLGA6L4, GPBAR1, GPR22, GRIP2, GRM6, GSTT4, GTF2H4, H3C3, HEXIM1, HLA-DQA2, HNF4A, HTR3C, IER3, IGIP, IL10RA, IL11, IL18R1, IL31RA, IMPG2,
INSRR, IRX4, IRX5, ITGB2, ITIH2, ITK, KIF19, KLF2, KLHL41, KRT222, LEPROTL1, LOC124901449, LRRC43, LTA, LTF, LTK, MAK16, MAP3K7CL, METRN, MINAR1, MLANA, MUC22, MYH6, NAAA, NAPSA,
NCF1, NEURL3, NKD2, NPIPB9, NPRL3, NPY2R, NR1I3, NRN1, NTN3, NTN5, OGDHL, OPRL1, OR10A5, OR2A12, OSBPL11, OTP, OXT, P2RX6, PADI4, PAEP, PBOV1, PCBD1, PDCL2, PGA3, PLA2G1B,
PLIN1, PNMA8B, POLD4, PRB1, PRG2, PRR29, PSKH2, PTGDR2, PVRIG, QTMAN, RAB7B, RBP4, RESF1, RGS11, RGS8, RHOXF2, RLBP1, RNASE12, RPL39, RPS10, RPS6KA1, RTF1, SCGB2B2, SERPINB2, SERPINB8,
SEZ6L, SHISA6, SHOX2, SIGLEC9, SLC25A34, SLC25A4, SLC25A48, SLC26A9, SLC36A2, SLC6A14, SLC6A17, SLC8A3, SLCO2B1, SMIM22, SPATA46, SPDYC, SPHKAP, SPINK14, SRARP, SRP14, STMP1, SYT5, TAC1, TBX21, TDRD9,
TENM2, TGFB3, THTPA, TIGAR, TLCD3B, TLR9, TM4SF18, TM4SF20, TMEM223, TMEM270, TMPRSS4, TNFSF10, TPSB2, TRIM10, TTC9B, TUBA3E, TYR, UBE3D, UNC5CL, USH1G, USP54, VIT, VRK3, VTCN1, WDR87,
XCL1, ZACN, ZBTB17, ZC3H11D, ZNF226, ZNF253, ZNF280A, ZNF436, ZNF70, ZNF771, ZPLD1, ZSWIM2
